Organism: Homo sapiens
Source: Enrichr library LINCS L1000 Chem Pert
Set type: genes differentially expressed after treatment with a drug or compound
Resource: https://clue.io/

Up-regulated or higher (62):
ITGA2B, NCR3, FUBP1, DR1, GTPBP8, CLDN7, ASCL1, ADCYAP1, CDC14A, PPP1R17, DPM2, COTL1, PATJ, CEP72, ATP2B1, TCP11L1, ADAT1, LOC220594, HNRNPA3, ABHD6, ETF1, ARHGEF3, MLEC, PTPRO, MAP2K2,
ATP6V0E1, MTMR7, DNAJC15, CLU, ARID4B, CPN2, CTBP2, EPRS1, ATXN2L, C1orf35, DTL, APOE, ETV2, APBA1, MEIS3P1, PSMD10, PTGDR, TACC2, WSB1, DGCR6L, ARID5B, DPT, ARIH1, WASHC3, ATP6V0C,
CEP164, DNAJC6, AKAP13, EIF3M, HTR5A, CORT, DNM1L, KCNN4, FOXF1, NOS3, NBR1, BMP15

Down-regulated or lower (58):
ADAM17 ADCY1 ADM ANXA5 AQP1 ARHGAP25 ASPH ASPHD1 ATP6V0A2 ATP6V1D AURKA B3GALT1 BCAT1 BCAT2 BTBD7 CADM4 CAT CD33 CDH4 CEP135 CIAO3 CMAS CNTNAP1 CYP2D6 DAXX
DLEC1 DMAC2 DNAJC1 DNM3 DUSP3 FGFR2 FKBP15 FZD7 GDF2 GJB3 GMIP GPX2 GUCY1A2 HCG4 HMGCR IL1R1 INPP1 KIFBP LYST MAPKBP1 NRCAM OPLAH OXCT1 PARP2 PPID
RAB11FIP2 RETREG2 SH3BP5 SLC27A3 STAMBP STAT5B TMEM231 TP53BP2

Gene list: CPC014 A549 24H-cc-100-10.0
